Gene list: Iclaprim
Species: Homo sapiens
Database: Harmonizome dataset DeepCoverMOA Drug Mechanisms of Action
Link: https://pubchem.ncbi.nlm.nih.gov/compound/213043
Set type: drug perturbation
Association: gene-small molecule associations by differential expression of gene following small molecule perturbation
Measurement: protein expression by mass spectrometry

High expression (100):
DHFR ZFP37 CMC2 ARL15 DERPC MIEN1 ALS2CL ZNF362 CEP68 TSC22D1 JMJD4 YAP1 H2AC18 VWA1 ACTN3 CRELD1 S100A2 MCF2L HIKESHI SRD5A3 IGFBP6 HOXB9 ZG16B MBP CRCP
HSCB RASA4 CDCA3 COX19 EIF4EBP1 ZFHX2 TNPO2 PSAP IGF1R PRKCG MIS12 BOD1 COX16 MIIP PHPT1 BAIAP2 HDAC11 TIMM10B SESTD1 TIMP3 F2R TMUB1 TOMM5 PRKX MED10
PTMA CCNF ZFP36L2 PLIN2 TIMM10 NOS1 PFKFB4 SH3D19 RNASET2 TIMM8B R3HDM4 SCYL3 NDFIP1 MIX23 FAM171B UQCC6 MRC2 STMN1 MYCBP VGLL4 TFAP4 METAP1D DYNLT2B ACE ADIRF
ZBTB39 ABCC10 RWDD3 PLEKHG4 FBRSL1 NFIB MCRIP1 TTC38 EED PDLIM3 KBTBD11 ZFP62 PRELID3B NAPRT ZCCHC24 TAPBP BBS2 BKGD JPT1 GUCD1 HDAC4 CEP152 JAG2 KATNIP DYNLRB1

Low expression (100):
- KLHL23 (kelch like family member 23)
- C12orf60 (chromosome 12 open reading frame 60)
- ARHGAP22 (Rho GTPase activating protein 22)
- DNPH1 (2'-deoxynucleoside 5'-phosphate N-hydrolase 1)
- REV3L (REV3 like, DNA directed polymerase zeta catalytic subunit)
- WNT10B (Wnt family member 10B)
- CELSR3 (cadherin EGF LAG seven-pass G-type receptor 3)
- DOP1A (DOP1 leucine zipper like protein A)
- KMT2B (lysine methyltransferase 2B)
- TTN (titin)
- STING1 (stimulator of interferon response cGAMP interactor 1)
- RNF113A (ring finger protein 113A)
- ENKD1 (enkurin domain containing 1)
- BACH2 (BACH transcriptional regulator 2)
- SUGCT (succinyl-CoA:glutarate-CoA transferase)
- RNF6 (ring finger protein 6)
- DCLRE1A (DNA cross-link repair 1A)
- AZGP1 (alpha-2-glycoprotein 1, zinc-binding)
- INSR (insulin receptor)
- TSNARE1 (t-SNARE domain containing 1)
- KDM6B (lysine demethylase 6B)
- ARNT2 (aryl hydrocarbon receptor nuclear translocator 2)
- ESYT2 (extended synaptotagmin 2)
- PSMD4 (proteasome 26S subunit ubiquitin receptor, non-ATPase 4)
- AGTRAP (angiotensin II receptor associated protein)
- TRIML2 (tripartite motif family like 2)
- NBEAL1 (neurobeachin like 1)
- CCAR2 (cell cycle and apoptosis regulator 2)
- ACTBL2 (actin beta like 2)
- CROCC2 (ciliary rootlet coiled-coil, rootletin family member 2)
- PIGH (phosphatidylinositol glycan anchor biosynthesis class H)
- EIF5A2 (eukaryotic translation initiation factor 5A2)
- PSMC1 (proteasome 26S subunit, ATPase 1)
- LAMP2 (lysosome associated membrane protein 2)
- SLC38A12 (solute carrier family 38 member 12)
- NPHP1 (nephrocystin 1)
- ETV6 (ETS variant transcription factor 6)
- CEP89 (centrosomal protein 89)
- CBR3 (carbonyl reductase 3)
- RNF170 (ring finger protein 170)
- POFUT3 (protein O-fucosyltransferase 3)
- CLCN5 (Cl-/H+ antiporter 5)
- FCHO1 (FCH and mu domain containing endocytic adaptor 1)
- CELSR2 (cadherin EGF LAG seven-pass G-type receptor 2)
- CDIPT (CDP-diacylglycerol--inositol 3-phosphatidyltransferase)
- FANCM (FA complementation group M)
- REV1 (REV1 DNA directed polymerase)
- UHMK1 (U2AF homology motif kinase 1)
- CPNE5 (copine 5)
- AURKAIP1 (aurora kinase A interacting protein 1)
- DPY19L2 (dpy-19 like 2)
- ISOC2 (isochorismatase domain containing 2)
- SLC39A11 (solute carrier family 39 member 11)
- OTC (ornithine transcarbamylase)
- HPS1 (HPS1 biogenesis of lysosomal organelles complex 3 subunit 1)
- DNAH9 (dynein axonemal heavy chain 9)
- METAP2 (methionyl aminopeptidase 2)
- HBB (hemoglobin subunit beta)
- ZNF430 (zinc finger protein 430)
- ABTB3 (ankyrin repeat and BTB domain containing 3)
- OIP5 (Opa interacting protein 5)
- MAPK9 (mitogen-activated protein kinase 9)
- SERINC1 (serine incorporator 1)
- ADM (adrenomedullin)
- VAMP3 (vesicle associated membrane protein 3)
- SOX4 (SRY-box transcription factor 4)
- TMEM63A (transmembrane protein 63A)
- PCTP (phosphatidylcholine transfer protein)
- CLASP1 (cytoplasmic linker associated protein 1)
- LAMTOR4 (late endosomal/lysosomal adaptor, MAPK and MTOR activator 4)
- PKLR (pyruvate kinase L/R)
- ASXL2 (ASXL transcriptional regulator 2)
- MAN2A2 (mannosidase alpha class 2A member 2)
- BCL6 (BCL6 transcription repressor)
- MSANTD3 (Myb/SANT DNA binding domain containing 3)
- PPP2R2B (protein phosphatase 2 regulatory subunit Bbeta)
- CYP4F22 (cytochrome P450 family 4 subfamily F member 22)
- VIM (vimentin)
- ARHGAP44 (Rho GTPase activating protein 44)
- INPP5A (inositol polyphosphate-5-phosphatase A)
- SLC22A5 (solute carrier family 22 member 5)
- TNFRSF6B (TNF receptor superfamily member 6b)
- PTPMT1 (protein tyrosine phosphatase mitochondrial 1)
- GPAT4 (glycerol-3-phosphate acyltransferase 4)
- PHKG2 (phosphorylase kinase catalytic subunit gamma 2)
- TMEM14C (transmembrane protein 14C)
- DOLPP1 (dolichyldiphosphatase 1)
- KDELR3 (KDEL endoplasmic reticulum protein retention receptor 3)
- CLIC6 (CLIC family member 6)
- FAM86B2 (family with sequence similarity 86 member B2)
- MANEA (mannosidase endo-alpha)
- MALRD1 (MAM and LDL receptor class A domain containing 1)
- COL7A1 (collagen type VII alpha 1 chain)
- TRIB3 (tribbles pseudokinase 3)
- PPT2 (palmitoyl-protein thioesterase 2)
- PMS2 (PMS1 homolog 2, mismatch repair system component)
- PSMA8 (proteasome 20S subunit alpha 8)
- GABPB1 (GA binding protein transcription factor subunit beta 1)
- MT-ND4 (mitochondrially encoded NADH dehydrogenase 4)
- PSEN1 (presenilin 1)
